BRD-A70155556_NP-001236_A375_24.0_h_40.0_um
Homo sapiens, Harmonizome dataset LINCS L1000 CMAP Signatures of Differentially Expressed Genes for Small Molecules

Set type: small molecule perturbation
Association: gene-small molecule associations by differential expression of gene following small molecule perturbation
Measurement: gene expression by L1000 assay

Increased expression (215):
1060P11.3, A2M, ABCC3, AHR, ANXA4, ARG2, ARHGEF28, ARHGEF3, ARMCX1, ARMCX2, ARNT2, ASPN, ATF3, AZGP1, BEX1, BTG2, CA2, CACNA2D2, CAMK2N1, CASP10, CD52, CD74, CDC42EP3, CDC50B, CDH1,
CDH13, CDK14, CHGB, CHI3L1, CHST15, COG7, COL15A1, COL8A2, COPA, CPE, CPQ, CRABP2, CTNND1, CWH43, CX3CL1, CXCL11, CXCR4, DEPP1, DNAJA3, DNAJB9, DNAJC12, DST, EIF2AK3, EPAS1, EXPH5,
EXT1, F11R, FAM114A1, FCGBP, FILIP1L, FKBP1B, FKBP4, FRY, FUT1, FXYD6, FZD1, GABRP, GALC, GASK1B, GATA6, GLRX, GPNMB, GRB7, GREM1, GSDMB, GSN, GUSBP11, H2AC6, H2AZ2, H2BC5,
HAPLN1, HBP1, HMGCR, HPGD, HSD17B6, HSP90AB1, ID4, IFNAR1, IGFBP3, IGHM, IGL, IGLL3P, IL1B, INSM1, IPO13, IRF6, IRF9, IRS1, ISOC1, JAG1, JCHAIN, JUN, KCNK3, KCNMB1, KCTD14,
KDR, LAPTM4A, LGALS8, LGR4, LRP12, LY96, LYZ, MAFF, MAGED2, MAP3K7CL, MAPRE2, MEIS2, MEST, MFAP5, MICAL1, MLPH, MMP1, MSMB, MTMR11, MTSS1, MVP, MYO1D, NCAM1, NOL3, NPIPB3,
NRCAM, NRP1, NT5E, ORC1, OSBPL10, PAFAH1B1, PAPSS2, PARVA, PBXIP1, PCSK1, PDGFD, PEG10, PEG3, PIK3CA, PLA2G4A, PLEKHM1, PLPP3, PMM2, PON3, POSTN, POU2AF1, PPIB, PPP1R3C, PPP2R3A, PRSS8,
PRUNE2, PSMF1, PTHLH, QPCT, RETREG1, RFNG, RFTN1, RGCC, RGS5, RNASE1, RNF128, RNF19B, RNH1, SCG5, SCGB1D2, SCGB2A1, SCUBE2, SDC1, SEL1L3, SERINC5, SEZ6L2, SGK1, SH3BGRL, SHB, SIRPA,
SLC24A3, SLC2A10, SLC38A2, SLC5A3, SNAI2, SOX11, SPRED2, SRGN, ST6GALNAC5, STON1, SULF1, SULT1A1, SUPV3L1, TBC1D8B, TCTA, TESK1, THBS1, THBS2, TIMP3, TMCC1, TMEM230, TNFRSF21, TOX3, TPP1, TRIB1,
TRIB3, TUBA1A, UBE2J1, UGDH, VAT1, VEGFA, WARS1, WASHC4, WIPI1, XIST, XYLT1, YIPF3, YPEL5, ZFP36, ZNF274

Decreased expression (206):
AASDHPPT, ADH5, AK4, ALDOC, ANP32E, AQP4, ATF1, ATP6V0E1, AURKA, AURKB, BAG2, BATF3, BIRC5, BLM, BMI1, BRCA1, BUB1, BUD23, C1S, CASP7, CBX1, CCL18, CCNA2, CCND1, CCNE2,
CCNF, CD320, CDC123, CDC42, CDCA3, CDH2, CDK1, CDKN2A, CDKN3, CELF2, CENPA, CENPF, CENPN, CEP55, CHAF1B, CHEK2, CKS2, CLTB, CLU, CNOT4, COL4A2, COMMD3, COMMD4, CPVL, CTNNAL1,
CXCL1, CXCL8, CYTL1, DBF4, DCXR, DHCR7, DHRS2, DKK1, DLGAP5, DNMT3B, DTL, EBP, ECI2, EFEMP1, EIF4A3, ELK3, EXO1, EXOSC9, FABP5, FAM111A, FAM171A1, FAM216A, FERMT2, FKBP5, FOLR1,
FSTL1, GALNT2, GEMIN4, GINS2, GLDC, GPATCH8, GPRC5A, GTSE1, HADH, HAT1, HLTF, HMGCS1, HMMR, HOXB7, HOXC6, HSPA14, HSPD1, IFITM2, IFT25, IGFBP7, IL6ST, ING3, JPT1, KIF14, KIF18B,
KIF20A, KIF2C, KRT10, LBR, LIG1, LMNB1, LSM6, LYPLA1, MAP2K6, MCAM, MCM10, MCM5, MCM7, MICA, MKI67, MLF1, MRPS30, MYBL2, NFIB, NPC2, NPY, NR2F2, NTS, NUP210, NUP62,
PAICS, PARP2, PBK, PDLIM1, PI3, PIP, PKN2, PLAC8, PLK1, PLTP, PMEPA1, POLA2, POLE2, PPARG, PPIG, PSME3, PTGDS, PTX3, QDPR, RAD51C, RCN1, RPL27A, RPP30, RPS11, RPS5,
RRAGD, S100A10, S100A11, S100A2, S100A9, SACS, SCML1, SEPHS1, SEPTIN11, SET, SFPQ, SHCBP1, SKP2, SLC19A1, SLC35F2, SLC37A4, SLIRP, SMAD3, SMC4, SNRPF, SNRPG, SORD, SPAG5, SPC25, SPDL1,
SRSF7, STOM, SUV39H1, SYNCRIP, TACC1, TACC3, TAF15, TDP1, TECR, TFAM, TFAP2B, TFPI, TIPIN, TM4SF1, TMEM97, TMPO, TPM1, TPX2, TRIO, TRIP13, TRIP6, TTK, TUBB, UAP1, UBE2S,
UCK2, UGCG, USP1, USP7, WAPL, ZBTB18
